sulfanilamide-2709
Homo sapiens, Harmonizome dataset CMAP Signatures of Differentially Expressed Genes for Small Molecules

Set type: small molecule perturbation
Association: gene-small molecule associations by differential expression of gene following small molecule perturbation
Measurement: gene expression by microarray

Increased expression (99):
- ABCA1 (ATP binding cassette subfamily A member 1)
- ABCA7 (ATP binding cassette subfamily A member 7)
- ABCB4 (ATP binding cassette subfamily B member 4)
- ACSBG1 (acyl-CoA synthetase bubblegum family member 1)
- ADGRL1 (adhesion G protein-coupled receptor L1)
- AGR2 (anterior gradient 2, protein disulphide isomerase family member)
- APBB2 (amyloid beta precursor protein binding family B member 2)
- AREG (amphiregulin)
- BMP8A (bone morphogenetic protein 8a)
- BRF1 (BRF1 general transcription factor IIIB subunit)
- C1S (complement C1s)
- CAV2 (caveolin 2)
- CCDC186 (coiled-coil domain containing 186)
- CDC14B (cell division cycle 14B)
- CDKL1 (cyclin dependent kinase like 1)
- CEACAM6 (CEA cell adhesion molecule 6)
- CFAP70 (cilia and flagella associated protein 70)
- CFP (complement factor properdin)
- CLTA (clathrin light chain A)
- COL13A1 (collagen type XIII alpha 1 chain)
- COL6A2 (collagen type VI alpha 2 chain)
- COX6A2 (cytochrome c oxidase subunit 6A2)
- CRTAC1 (cartilage acidic protein 1)
- CST6 (cystatin E/M)
- CYRIA (CYFIP related Rac1 interactor A)
- DBT (dihydrolipoamide branched chain transacylase E2)
- DDX28 (DEAD-box helicase 28)
- DNAI7 (dynein axonemal intermediate chain 7)
- DOLK (dolichol kinase)
- EDA (ectodysplasin A)
- ESR2 (estrogen receptor 2)
- FAM153A (family with sequence similarity 153 member A)
- FBLN1 (fibulin 1)
- FBXL7 (F-box and leucine rich repeat protein 7)
- GABBR2 (gamma-aminobutyric acid type B receptor subunit 2)
- GCNT2 (glucosaminyl (N-acetyl) transferase 2 (I blood group))
- GNPTAB (N-acetylglucosamine-1-phosphate transferase subunits alpha and beta)
- GPX7 (glutathione peroxidase 7)
- H1-0 (H1.0 linker histone)
- H3C8 (H3 clustered histone 8)
- HFE (homeostatic iron regulator)
- HOXD1 (homeobox D1)
- HPGD (15-hydroxyprostaglandin dehydrogenase)
- HPX (hemopexin)
- HRG (histidine rich glycoprotein)
- HSF2BP (heat shock transcription factor 2 binding protein)
- IDS (iduronate 2-sulfatase)
- ITM2A (integral membrane protein 2A)
- KLK3 (kallikrein related peptidase 3)
- LAMP1 (lysosome associated membrane protein 1)
- LRP1 (LDL receptor related protein 1)
- MATN1 (matrilin 1)
- MBNL1 (muscleblind like splicing regulator 1)
- MYCL (MYCL proto-oncogene, bHLH transcription factor)
- MYL4 (myosin light chain 4)
- NDN (necdin, MAGE family member)
- NF1 (neurofibromin 1)
- NFKBIB (NFKB inhibitor beta)
- NTS (neurotensin)
- OR1F2P (olfactory receptor family 1 subfamily F member 2 pseudogene)
- PDCD6 (programmed cell death 6)
- PDK2 (pyruvate dehydrogenase kinase 2)
- PGAM2 (phosphoglycerate mutase 2)
- PLA2G6 (phospholipase A2 group VI)
- PLSCR3 (phospholipid scramblase 3)
- PTGER3 (prostaglandin E receptor 3)
- PTPN13 (protein tyrosine phosphatase non-receptor type 13)
- RIF1 (replication timing regulatory factor 1)
- RNF186 (ring finger protein 186)
- RTEL1 (regulator of telomere elongation helicase 1)
- SCAMP5 (secretory carrier membrane protein 5)
- SERHL2 (serine hydrolase like 2)
- SIGLEC7 (sialic acid binding Ig like lectin 7)
- SIM2 (SIM bHLH transcription factor 2)
- SLC24A2 (solute carrier family 24 member 2)
- SLCO4C1 (solute carrier organic anion transporter family member 4C1)
- SOCS3 (suppressor of cytokine signaling 3)
- SPIN2A (spindlin family member 2A)
- SPINT2 (serine peptidase inhibitor, Kunitz type 2)
- SPOCK2 (SPARC (osteonectin), cwcv and kazal like domains proteoglycan 2)
- ST6GAL1 (ST6 beta-galactoside alpha-2,6-sialyltransferase 1)
- SYNDIG1 (synapse differentiation inducing 1)
- TBKBP1 (TBK1 binding protein 1)
- TBX1 (T-box transcription factor 1)
- TBX5 (T-box transcription factor 5)
- TCP10L3 (t-complex 10 like 3 (pseudogene))
- TPSG1 (tryptase gamma 1)
- TTC12 (tetratricopeptide repeat domain 12)
- UBE2B (ubiquitin conjugating enzyme E2 B)
- ULBP2 (UL16 binding protein 2)
- VCX2 (variable charge X-linked 2)
- WNT16 (Wnt family member 16)
- WWP2 (WW domain containing E3 ubiquitin protein ligase 2)
- XIST (X inactive specific transcript)
- ZFYVE9 (zinc finger FYVE-type containing 9)
- ZKSCAN8 (zinc finger with KRAB and SCAN domains 8)
- ZNF234 (zinc finger protein 234)
- ZNF500 (zinc finger protein 500)
- ZNF613 (zinc finger protein 613)

Decreased expression (99):
- ACADSB (acyl-CoA dehydrogenase short/branched chain)
- ACYP2 (acylphosphatase 2)
- AGPAT3 (1-acylglycerol-3-phosphate O-acyltransferase 3)
- AMDHD2 (amidohydrolase domain containing 2)
- ANKRD13C-DT (ANKRD13C divergent transcript)
- AOPEP (aminopeptidase O (putative))
- APOBEC3C (apolipoprotein B mRNA editing enzyme catalytic subunit 3C)
- ARMCX4 (armadillo repeat containing X-linked 4)
- ASB7 (ankyrin repeat and SOCS box containing 7)
- ATAD2B (ATPase family AAA domain containing 2B)
- ATG9A (autophagy related 9A)
- BTBD8 (BTB domain containing 8)
- BTF3P12 (basic transcription factor 3 pseudogene 12)
- CCDC57 (coiled-coil domain containing 57)
- CCDC71 (coiled-coil domain containing 71)
- CCDC85C (coiled-coil domain containing 85C)
- CCL4 (C-C motif chemokine ligand 4)
- CLGN (calmegin)
- CNNM1 (cyclin and CBS domain divalent metal cation transport mediator 1)
- COLQ (collagen like tail subunit of asymmetric acetylcholinesterase)
- CRELD1 (CRELD disulfide isomerase 1)
- CSTPP1 (centriolar satellite-associated tubulin polyglutamylase complex regulator 1)
- DDX54 (DEAD-box helicase 54)
- DNAL4 (dynein axonemal light chain 4)
- DNM3 (dynamin 3)
- ECI2 (enoyl-CoA delta isomerase 2)
- FAM86C1P (family with sequence similarity 86 member C1, pseudogene)
- FBXO3 (F-box protein 3)
- FMOD (fibromodulin)
- FRS3 (fibroblast growth factor receptor substrate 3)
- GNG4 (G protein subunit gamma 4)
- GPC3 (glypican 3)
- H2AC13 (H2A clustered histone 13)
- HDAC5 (histone deacetylase 5)
- IDI2-AS1 (IDI2 antisense RNA 1)
- IFNA14 (interferon alpha 14)
- INA (internexin neuronal intermediate filament protein alpha)
- ITGA10 (integrin subunit alpha 10)
- KCNMB1 (potassium calcium-activated channel subfamily M regulatory beta subunit 1)
- KHDRBS3 (KH RNA binding domain containing, signal transduction associated 3)
- KIF17 (kinesin family member 17)
- KLF3 (KLF transcription factor 3)
- KLHL36 (kelch like family member 36)
- LYPLA2P1 (LYPLA2 pseudogene 1)
- MTCP1 (mature T cell proliferation 1)
- NAG18
- NCS1 (neuronal calcium sensor 1)
- NECAB3 (N-terminal EF-hand calcium binding protein 3)
- NOL10 (nucleolar protein 10)
- NUDT18 (nudix hydrolase 18)
- OR7E156P (olfactory receptor family 7 subfamily E member 156 pseudogene)
- PAK1 (p21 (RAC1) activated kinase 1)
- PCDHGA8 (protocadherin gamma subfamily A, 8)
- PGGHG (protein-glucosylgalactosylhydroxylysine glucosidase)
- PGGT1B (protein geranylgeranyltransferase type I subunit beta)
- PHC1 (polyhomeotic homolog 1)
- PKD2L2 (polycystin 2 like 2, transient receptor potential cation channel)
- PLA2G1B (phospholipase A2 group IB)
- PLA2G7 (phospholipase A2 group VII)
- PLCB3 (phospholipase C beta 3)
- PPDPF (pancreatic progenitor cell differentiation and proliferation factor)
- PRF1 (perforin 1)
- PROS1 (protein S)
- PRSS53 (serine protease 53)
- RAB23 (RAB23, member RAS oncogene family)
- RCAN3 (regulator of calcineurin 3)
- RCBTB2 (RCC1 and BTB domain containing protein 2)
- RFNG (RFNG O-fucosylpeptide 3-beta-N-acetylglucosaminyltransferase)
- RHBDF1 (rhomboid 5 homolog 1)
- RHBDF2 (rhomboid 5 homolog 2)
- RHOBTB1 (Rho related BTB domain containing 1)
- SCN10A (sodium voltage-gated channel alpha subunit 10)
- SERGEF (secretion regulating guanine nucleotide exchange factor)
- SERPINE2 (serpin family E member 2)
- SH3GLB2 (SH3 domain containing GRB2 like, endophilin B2)
- SLC12A8 (solute carrier family 12 member 8)
- SLC16A6 (solute carrier family 16 member 6)
- SPATA1 (spermatogenesis associated 1)
- ST8SIA5 (ST8 alpha-N-acetyl-neuraminide alpha-2,8-sialyltransferase 5)
- STX11 (syntaxin 11)
- TBL1Y (transducin beta like 1 Y-linked)
- TBX19 (T-box transcription factor 19)
- TMC5 (transmembrane channel like 5)
- TMEM120B (transmembrane protein 120B)
- TRDMT1 (tRNA aspartic acid methyltransferase 1)
- TRPS1 (transcriptional repressor GATA binding 1)
- TSPAN13 (tetraspanin 13)
- TUBA3C (tubulin alpha 3c)
- UAP1L1 (UDP-N-acetylglucosamine pyrophosphorylase 1 like 1)
- UPK3A (uroplakin 3A)
- UPP1 (uridine phosphorylase 1)
- VASH1 (vasohibin 1)
- VPS50 (VPS50 subunit of EARP/GARPII complex)
- WASF3 (WASP family member 3)
- YPEL1 (yippee like 1)
- ZNF276 (zinc finger protein 276)
- ZNF506 (zinc finger protein 506)
- ZNF701 (zinc finger protein 701)
- ZNF768 (zinc finger protein 768)
